# Multifaceted Rewiring Lipidome Background GSE140462 1

Organism: Homo sapiens
Source: Enrichr library RNAseq Automatic GEO Signatures Human
Set type: genes differentially expressed between conditions of a GEO RNA-seq study

Up-regulated or higher (249):
ABCA4, ABCB8, AC093642.5, ADISSP, AFF3, AKR1B10, AKT1S1, AL589743.1, ALG9, ALKBH6, ANGEL2, ANKRD20A8P, AOC4P, AP5Z1, APC2, ARPC5, ASB16, ATP2A1, ATP2B2, BBLN, BCAT2, BID, BMAL2, BOP1, BPNT1,
BRIX1, C19orf25, C20orf144, C5orf63, CA14, CAP2, CASTOR2, CCDC124, CCDC125, CD109, CD320, CDKL3, CECR2, CHEK2, CLTCL1, CNKSR3, CNP, COA7, COL5A3, COPS5, CPSF4, CREB3L3, CYP17A1, CYP21A2, DCAF13,
DECR2, DEDD2, DEGS1, DENND10, DHX37, DOHH, DPP9, DRC8, DRC9, DTWD2, DUXAP9, DXO, DYRK1B, EMILIN2, ENY2, ERCC2, ESPL1, ETFB, EXOSC4, F11R, FABP7, FBXL22, FBXO43, FBXW10, FGF5,
FLAD1, FRK, FSD1L, FST, GPRIN1, GRWD1, GSDMD, H2AC13, H2BC6, HDAC10, HMCN2, HOATZ, HSD17B14, HSD17B7, IBA57, IGF2BP1, IMPA2, IRAK1, IRF3, IRS1, ISG20L2, JRK, KATNB1, KIFC2, KNDC1,
KYNU, LMLN, LRRC14, LSM11, LSM7, MAFG, MAP3K13, MAPK12, MARVELD2, MDM2, MEGF8, MELK, MEPCE, MFSD12, MOSPD1, MRGBP, MROH6, MRPL4, MRPL44, MRPS11, MRPS12, MRPS16, MRPS27, MTG2, NABP1,
NACA4P, NAPRT, NCLN, NDST1, NDUFAF6, NF2, NFKBIB, NOP16, NR6A1, NRBP2, NSMCE2, NTHL1, NUDCD2, NUDT1, NUP88, OGFR, OXLD1, PAK3, PANK2, PARP10, PCDH1, PCDHGA8, PFAS, PGBD5, PLBD2,
PLEC, PLOD3, PNO1, POLRMT, POTEC, PPM1G, PPP1R16A, PRKAR2A, PRND, PRXL2A, PSMB8, PSTK, PXMP4, PYCR3, RAB29, RAB43, RABEPK, RAPSN, RBM34, REPIN1, RMDN1, RND1, RP11-33O4.2, RP11-480I12.9, RPAP1,
RPL23AP87, RRS1, RTCA, RTN4RL2, SAA1, SAA2, SACK1H, SCAND1, SCLY, SCRIB, SDF2L1, SFT2D2, SHF, SIPA1L3, SLC12A8, SLC25A39, SLC2A3P4, SLC33A2, SLC35B1, SLC38A12, SLC50A1, SLC51B, SLC68A1, SLX4, SMIM26,
SNF8, SNORC, SOCS7, SOD2, SPATC1, SPRED3, STARD8, TARS2, TAS2R4, TATDN1, TERF1, THEM4, THOC5, TIGD5, TIMM13, TMOD3, TNFSF14, TOMM40, TOP1MT, TPRN, TRIM16, TRIM16L, TSPAN17, TUBG1, TYMP,
UGGT1, UGT8, UPK3BP1, USP49, VASH2, VMA12, VSIG1, VSIG10L, WDR18, WHRN, WRAP53, WWP2, XKR9, XTBD1, YIF1B, ZC3H3, ZCCHC9, ZFP41, ZFTRAF1, ZIC1, ZNF346, ZNF623, ZNF696, ZNF707

Down-regulated or lower (250):
ADAMTS13 ADD3 ADGRB3 AJAP1 AMOT ANGPTL2 ANK3 ANOS2P ANTXR2 ANXA1 ANXA8L1 APCDD1 ARAP2 ARHGAP10 ARHGAP25 ARHGDIB ARMCX2 ASPN ATP13A4 AXIN2 BAIAP3 BCL11B BMP10 BMP5 BNIP3L
C7 CACNA2D1 CAVIN2 CBFA2T3 CBLN3 CCDC3 CCDC88C CCL2 CCL21 CCN1 CCNI CD2 CD48 CD5L CD69 CDC42EP2 CDH19 CFTR CH25H CHST4 CLDN10 CLEC2B CLIP4 CLSTN2 CNKSR1
CNTN4 COLEC10 COLEC11 CPA3 CPED1 CRHBP CRIM1 CRISPLD2 CRMP1 CTNNAL1 CXCL12 CXCL9 CXCR4 CYP3A4 CYRIA CYTIP DCN DENND2D DKK3 DLG3 DOCK11 DOCK2 DPT DSE DTX3
EBF4 ECM1 EDNRB EFEMP2 EHF ELF1 ENDOD1 EPCAM EPHA3 EZR F3 FAM180A FBLN5 FCGR3A FCN3 FGL2 FHL1 FOSB FRAS1 FREM1 FREM2 FXYD2 FYB1 FZD1 GAB1
GBP5 GDF2 GIMAP1-GIMAP5 GIMAP4 GIMAP8 GLI3 GLIPR1 GNA14 GNG2 GOLGA7B GPC4 GSTP1 GUCY1A1 GUCY1B1 HCLS1 HGF HLA-DPA1 HLA-DPB1 HLA-DRA HLA-DRB1 ID4 IGFBP3 IKZF1 IL10RA IL33R
IL34 INSYN2A INTS6L IQGAP1 ISLR ISYNA1 ITGA9 ITGBL1 ITPRIP JAK2 KCTD12 KLF4 LAMA2 LBH LCP2 LGALS3 LIFR LRRC37A4P LRRC7 LYVE1 MAML2 MAP9 MAPK10 MFAP4 MMRN1
MUC6 MYO7B MYO9A NBEA NCAM1 NPNT NPY1R NR2F1 NR4A3 NTN4 OLFML3 PAM PAMR1 PCDH18 PCLO PDE9A PDGFC PDGFD PDGFRA PDP1 PDZRN3 PEG3 PELI2 PIP4P2 PKHD1
PLCXD3 PRDM1 PRICKLE2 PRKG1 PROM1 PRSS8 PTN PTPN13 PTPRC PWWP3B RASSF5 RBMS1 RBMS3 RGS1 RGS2 RHOBTB1 RNF122 RNF150 RP11-231C18.3 SAMD11 SAMD9 SAMSN1 SCRN1 SEMA3E SFRP1
SFRP5 SGCD SH3YL1 SHBG SLA SLC25A36 SLC4A4 SLC5A1 SLC6A19 SLC8A1 SLFN11 SLIT2 SMAD7 SMIM3 SPART SPATA18 SPINT1 SPON1 SRGN SRPX STAB2 SVEP1 SYNE1 SYNE2 SYTL2
TACSTD2 TAGLN TC2N TGFA THEMIS2 TIMP2 TIMP3 TLE4 TMEM204 TMSB4X TRERF1 TSPYL5 USH1C USP25 VIL1 VIPR1 VSIG4 VTCN1 WLS WNK2 WWTR1 ZEB2 ZNF304 ZNF462 ZNF577

Study: GSE140462
